ioversol-3026
Homo sapiens, Harmonizome dataset CMAP Signatures of Differentially Expressed Genes for Small Molecules

Set type: small molecule perturbation
Association: gene-small molecule associations by differential expression of gene following small molecule perturbation
Measurement: gene expression by microarray

Increased expression (94):
ABHD6, ALDH1L1, ARHGAP26, B3GAT1, BDNF, BFSP1, CCDC134, CCDC70, CCN6, CD7, CDC14B, CFTR, CHRNB3, CIB2, CLTC, COL10A1, CRH, CSPG4, CXCL3, DCLK2, DDAH1, DDO, DDX3Y, DISC1, DNAH3,
EGLN3, EPB41, EYA3, FBXO40, FCN1, FRMD8, FUT3, GABRA5, GAS1, GFER, GHRH, GLI2, GLP1R, GPX7, GRHL2, H2BC17, HOXA3, HOXD3, IFNA6, IL17RB, IL33R, ITPR2, KCNC1, KCNIP2, KCNJ3,
KDSR, KRT17, KRT81, LINC02249, LMAN2, LMF1, MAF, MCAM, MED25, MYH11, NMUR1, PCDHB17P, PDE11A, PHF7, PI4K2A, PLA2G2A, PLEKHS1, PLN, PPP1R3A, PPP2R5B, PRELID3A, PTPRM, PVR, RANBP3, RARA,
RBM12B-AS1, ROBO3, RPL10L, SEMA6A, SEZ6L, SH2D1A, SLC12A5, SLC22A7, SLC34A1, SLC37A1, SPSB1, SRPK3, TBX5, TIAM1, TMC7, TMPRSS4, TNP2, TSBP1, ZNF337

Decreased expression (98):
- H3C8 (H3 clustered histone 8)
- LTBP2 (latent transforming growth factor beta binding protein 2)
- HOXB9 (homeobox B9)
- CYP2W1 (cytochrome P450 family 2 subfamily W member 1)
- ERAL1 (Era like 12S mitochondrial rRNA chaperone 1)
- NDE1 (nudE neurodevelopment protein 1)
- RGS13 (regulator of G protein signaling 13)
- NME8 (NME/NM23 family member 8)
- TBXAS1 (thromboxane A synthase 1)
- BTBD18 (BTB domain containing 18)
- PLS1 (plastin 1)
- H1-5 (H1.5 linker histone, cluster member)
- CHPF (chondroitin polymerizing factor)
- FKBPL (FKBP prolyl isomerase like)
- BBS1 (Bardet-Biedl syndrome 1)
- IFT140 (intraflagellar transport 140)
- ACP3 (acid phosphatase 3)
- ACVR2A (activin A receptor type 2A)
- INCENP (inner centromere protein)
- BCAR3 (BCAR3 adaptor protein, NSP family member)
- LSM14B (LSM family member 14B)
- IGFBP2 (insulin like growth factor binding protein 2)
- PRSS21 (serine protease 21)
- ZNF428 (zinc finger protein 428)
- GDAP1 (ganglioside induced differentiation associated protein 1)
- MPZ (myelin protein zero)
- PDE12 (phosphodiesterase 12)
- MICB (MHC class I polypeptide-related sequence B)
- CHMP6 (charged multivesicular body protein 6)
- RAC3 (Rac family small GTPase 3)
- SLC17A2 (solute carrier family 17 member 2)
- SLC9A8 (solute carrier family 9 member A8)
- ZNF668 (zinc finger protein 668)
- WDR25 (WD repeat domain 25)
- EXD3 (exonuclease 3'-5' domain containing 3)
- KHDRBS2 (KH RNA binding domain containing, signal transduction associated 2)
- STEEP1 (STING1 ER exit protein 1)
- RAB17 (RAB17, member RAS oncogene family)
- ZNF671 (zinc finger protein 671)
- FUZ (fuzzy planar cell polarity protein)
- DTX2 (deltex E3 ubiquitin ligase 2)
- STAT5A (signal transducer and activator of transcription 5A)
- C8A (complement C8 alpha chain)
- ZNF749 (zinc finger protein 749)
- THBS3 (thrombospondin 3)
- ALDOAP2 (ALDOA pseudogene 2)
- METRN (meteorin, glial cell differentiation regulator)
- MYBL1 (MYB proto-oncogene like 1)
- NCKAP1L (NCK associated protein 1 like)
- KHDRBS3 (KH RNA binding domain containing, signal transduction associated 3)
- CLGN (calmegin)
- TMEM209 (transmembrane protein 209)
- SERINC5 (serine incorporator 5)
- SCG5 (secretogranin V)
- ABCC6 (ATP binding cassette subfamily C member 6)
- USP5 (ubiquitin specific peptidase 5)
- TOM1 (target of myb1 membrane trafficking protein)
- GBP2 (guanylate binding protein 2)
- IBSP (integrin binding sialoprotein)
- RAPGEFL1 (Rap guanine nucleotide exchange factor like 1)
- DNAL4 (dynein axonemal light chain 4)
- ARHGEF26 (Rho guanine nucleotide exchange factor 26)
- EEF1A2 (eukaryotic translation elongation factor 1 alpha 2)
- FRS3 (fibroblast growth factor receptor substrate 3)
- LRRC20 (leucine rich repeat containing 20)
- SHPK (sedoheptulokinase)
- ZBTB6 (zinc finger and BTB domain containing 6)
- TRIM68 (tripartite motif containing 68)
- IL18 (interleukin 18)
- ECSIT (ECSIT signaling integrator)
- SLC5A2 (solute carrier family 5 member 2)
- LIN7A (lin-7 cell polarity scaffold A)
- STK16 (serine/threonine kinase 16)
- LRRK1 (leucine rich repeat kinase 1)
- AXIN1 (axin 1)
- ZBTB48 (zinc finger and BTB domain containing 48)
- EMSY (EMSY transcriptional repressor, BRCA2 interacting)
- CFP (complement factor properdin)
- TBKBP1 (TBK1 binding protein 1)
- GABRA4 (gamma-aminobutyric acid type A receptor subunit alpha4)
- CA5BP1 (carbonic anhydrase 5B pseudogene 1)
- ZNF768 (zinc finger protein 768)
- PARP16 (poly(ADP-ribose) polymerase family member 16)
- KIAA0753 (KIAA0753)
- KLHL36 (kelch like family member 36)
- FOXD1 (forkhead box D1)
- BTBD8 (BTB domain containing 8)
- UAP1L1 (UDP-N-acetylglucosamine pyrophosphorylase 1 like 1)
- YOD1 (YOD1 deubiquitinase)
- SLC3A1 (solute carrier family 3 member 1)
- ICAM4 (intercellular adhesion molecule 4 (Landsteiner-Wiener blood group))
- CCDC186 (coiled-coil domain containing 186)
- PDGFD (platelet derived growth factor D)
- SALL2 (spalt like transcription factor 2)
- ADTRP (androgen dependent TFPI regulating protein)
- RIPK1 (receptor interacting serine/threonine kinase 1)
- TRIM9 (tripartite motif containing 9)
- APOBEC2 (apolipoprotein B mRNA editing enzyme catalytic subunit 2)
